Silenced gene: ZBTB37
Species: Homo sapiens
Database: CM4AI KOLF21J CRISPRi Gene Perturbation Atlas, Harmonizome

Up-regulated genes (217):
FMR1NB, OR9H1, RNF183, CD33, GOLGA6L2, ACOT1, SHOX2, TMEM151A, DTHD1, AGR3, C20orf202, IHH, PCDHGA6, ARK2N, PLET1, NPIPA8, OR13A1, TMC3, ERAP2, CETP, ASIC3, SLC39A4, PMP2, FAM135A, PRDM8,
LRRC10B, ZNG1F, SEL1L2, KCNA3, GPR50, CCDC198, UGT2A1, PAN3, NKAP, STIP1, CLCA1, MAP3K7CL, SCGB3A1, SSX2B, TMEM72, CIMIP6, SLC5A7, RTN4RL1, SMCO3, TUBA4B, LRRC63, CCDC68, DGCR2, INSRR, MUC17,
TTC16, CAPRIN2, RFPL2, NLRP14, ZNF365, LMOD3, ALDH8A1, PECAM1, ZNF547, PRICKLE4, PCCB, RGCC, NXPH4, CLEC3A, TGFB1I1, COMP, HS3ST6, TP53, CFAP276, GRAPL, WDR93, EVL, NPPB, C18orf32, ZBTB16,
GOLGA8J, STMN4, OIT3, HRCT1, ZSCAN18, SLC9A3, PLVAP, SELPLG, DHX34, ZZEF1, IRF5, GOLGA8Q, FAM177B, SLC22A23, KLK3, MISP, KLHL31, NPY, SELE, XKR9, AJM1, VTN, CCDC150, TMEM121, WDR97,
ARHGEF18, TNIP3, MSANTD1, AMIGO3, MYH7, GOLGA8K, CLPSL1, AKR1B15, DMRTC1B, RFWD3, RBM44, PTGDR, LEP, HAGHL, CCDC93, TRIM29, CTAGE4, GOLGA6L4, CHRDL2, TMEM89, OR52N2, CLIC3, TBX21, DNASE2B, LILRA6,
SLC22A7, OR2J2, ASB14, ESPNL, CCL17, CTXND1, ADCY4, IDI2, PRSS54, SUPT20HL1, TUBB1, GATD3, DNAJC30, DGAT2L6, MESP1, FPR1, IL2RB, OR52A5, FAM228A, BTNL2, LAMP3, PRR20G, SHISA9, C22orf31, GRM3,
ZFHX3, SVOP, OCM, SLFN12L, NUDCD2, TPPP2, TXNDC8, FOXG1, TEX13D, U2SURP, F7, THEMIS, CCNE1, GJA3, TMEM52B, ZNF705D, FOXC1, TMEM233, SHLD1, MAMSTR, ANXA2R, CIBAR2, KCNA5, EPGN, FBXO40,
TTC6, PRSS36, ATOH1, NPAS4, FAM25G, ZNF587, TMPRSS12, OSMR, NHLH1, SETD9, SLC22A8, ANKUB1, CFAP65, NXNL1, MSX2, C1GALT1C1L, SPRR2A, IL17REL, HSPA1L, AQP11, ATP6AP2, CA5A, CLEC1A, RTL8A, TGM5,
NUPR1, FAM181B, MMP20, LOC102723971, OR51M1, DCDC2B, PCDHGB1, MRPS17, GOLGA8N, LAPTM5, PNLIPRP1, LCP2, CATSPER2, ZNF57, SERPINB2, ALDOB, LYZL1
